Gene set: Bisoprolol (hemifumarate)_RPMI-7951
Species: Homo sapiens
Database: Harmonizome dataset Tahoe Therapeutics Tahoe 100M Perturbation Atlas
Description: Bisoprolol (hemifumarate) perturbation in RPMI-7951 cell line (Tahoe Therapeutics)
Set type: drug perturbation
Association: gene-drug perturbation associations by differential expression of gene following drug perturbation
Measurement: gene expression by RNA-seq

Increased expression (100):
- FN1 (fibronectin 1)
- COL1A1 (collagen type I alpha 1 chain)
- CDH13 (cadherin 13)
- TGFBI (transforming growth factor beta induced)
- HLA-B (major histocompatibility complex, class I, B)
- ABCA1 (ATP binding cassette subfamily A member 1)
- COL1A2 (collagen type I alpha 2 chain)
- TIMP3 (TIMP metallopeptidase inhibitor 3)
- PLOD2 (procollagen-lysine,2-oxoglutarate 5-dioxygenase 2)
- MMP12 (matrix metallopeptidase 12)
- COL5A1 (collagen type V alpha 1 chain)
- EML5 (EMAP like 5)
- ITPR1 (inositol 1,4,5-trisphosphate receptor type 1)
- CXCL8 (C-X-C motif chemokine ligand 8)
- CEMIP (cell migration inducing hyaluronidase 1)
- AGAP1 (ArfGAP with GTPase domain, ankyrin repeat and PH domain 1)
- LOXL2 (lysyl oxidase like 2)
- TPM1 (tropomyosin 1)
- TENT5A (terminal nucleotidyltransferase 5A)
- JARID2 (jumonji and AT-rich interaction domain containing 2)
- GRB10 (growth factor receptor bound protein 10)
- IGFBP3 (insulin like growth factor binding protein 3)
- CADM1 (cell adhesion molecule 1)
- STAT1 (signal transducer and activator of transcription 1)
- SERPINE1 (serpin family E member 1)
- INHBA (inhibin subunit beta A)
- PARP14 (poly(ADP-ribose) polymerase family member 14)
- SPARC (secreted protein acidic and cysteine rich)
- COL6A1 (collagen type VI alpha 1 chain)
- TRIO (trio Rho guanine nucleotide exchange factor)
- NAV1 (neuron navigator 1)
- COL6A2 (collagen type VI alpha 2 chain)
- ARL4C (ARF like GTPase 4C)
- PTPRG (protein tyrosine phosphatase receptor type G)
- HLA-A (major histocompatibility complex, class I, A)
- ZMYND8 (zinc finger MYND-type containing 8)
- PAG1 (phosphoprotein membrane anchor with glycosphingolipid microdomains 1)
- CA12 (carbonic anhydrase 12)
- FNDC3B (fibronectin type III domain containing 3B)
- COL7A1 (collagen type VII alpha 1 chain)
- MYOF (myoferlin)
- B2M (beta-2-microglobulin)
- IL1B (interleukin 1 beta)
- COLEC10 (collectin subfamily member 10)
- HDAC9 (histone deacetylase 9)
- MTSS1 (MTSS I-BAR domain containing 1)
- ASAP1 (ArfGAP with SH3 domain, ankyrin repeat and PH domain 1)
- MAGI2 (membrane associated guanylate kinase, WW and PDZ domain containing 2)
- MMP2 (matrix metallopeptidase 2)
- RNF213 (ring finger protein 213)
- EGR1 (early growth response 1)
- SPOCK1 (SPARC (osteonectin), cwcv and kazal like domains proteoglycan 1)
- CD109 (CD109 molecule)
- VEGFA (vascular endothelial growth factor A)
- AKAP12 (A-kinase anchoring protein 12)
- APCDD1L (APC down-regulated 1 like)
- KCNMA1 (potassium calcium-activated channel subfamily M alpha 1)
- FHIT (fragile histidine triad diadenosine triphosphatase)
- FBXO32 (F-box protein 32)
- TMEM178B (transmembrane protein 178B)
- P4HA1 (prolyl 4-hydroxylase subunit alpha 1)
- RND3 (Rho family GTPase 3)
- RSAD2 (radical S-adenosyl methionine domain containing 2)
- JUN (Jun proto-oncogene, AP-1 transcription factor subunit)
- ZC3HAV1 (zinc finger CCCH-type containing, antiviral 1)
- EPSTI1 (epithelial stromal interaction 1)
- TNS3 (tensin 3)
- PSD3 (pleckstrin and Sec7 domain containing 3)
- RAI14 (retinoic acid induced 14)
- FAT1 (FAT atypical cadherin 1)
- BNIP3L (BCL2 interacting protein 3 like)
- EGFR (epidermal growth factor receptor)
- COL4A1 (collagen type IV alpha 1 chain)
- LOC102724023 (glutamine amidotransferase class 1 domain containing 3B)
- HLA-E (major histocompatibility complex, class I, E)
- IFIT3 (interferon induced protein with tetratricopeptide repeats 3)
- FGFR1 (fibroblast growth factor receptor 1)
- COL5A2 (collagen type V alpha 2 chain)
- ZBTB38 (zinc finger and BTB domain containing 38)
- ZFP36L1 (ZFP36 like 1 zinc finger CCCH-type)
- F3 (coagulation factor III, tissue factor)
- SQSTM1 (sequestosome 1)
- AGBL1 (AGBL carboxypeptidase 1)
- HLA-C (major histocompatibility complex, class I, C)
- COL4A2 (collagen type IV alpha 2 chain)
- CLIC4 (CLIC family member 4)
- GBE1 (1,4-alpha-glucan branching enzyme 1)
- DST (dystonin)
- TWIST2 (twist family bHLH transcription factor 2)
- IGF2BP2 (insulin like growth factor 2 mRNA binding protein 2)
- NRP1 (neuropilin 1)
- ZHX2 (zinc fingers and homeoboxes 2)
- AFF3 (ALF transcription elongation factor 3)
- RIGI (RNA sensor RIG-I)
- SLIT2 (slit guidance ligand 2)
- GLIS3 (GLIS family zinc finger 3)
- STC2 (stanniocalcin 2)
- COL27A1 (collagen type XXVII alpha 1 chain)
- SOD2 (superoxide dismutase 2)
- SP100 (SP100 nuclear body protein)

Decreased expression (100):
- VIM (vimentin)
- MT2A (metallothionein 2A)
- GAPDH (glyceraldehyde-3-phosphate dehydrogenase)
- GOLGA4 (golgin A4)
- ZNF292 (zinc finger protein 292)
- CENPF (centromere protein F)
- ITGB1 (integrin subunit beta 1)
- KMT2E (lysine methyltransferase 2E (inactive))
- RBM39 (RNA binding motif protein 39)
- SMC4 (structural maintenance of chromosomes 4)
- CD44 (CD44 molecule (IN blood group))
- DIAPH3 (diaphanous related formin 3)
- TOP2A (DNA topoisomerase II alpha)
- DCBLD2 (discoidin, CUB and LCCL domain containing 2)
- SETD5 (SET domain containing 5)
- PGK1 (phosphoglycerate kinase 1)
- DSCAM (DS cell adhesion molecule)
- RPLP1 (ribosomal protein lateral stalk subunit P1)
- ANKRD28 (ankyrin repeat domain 28)
- TMSB10 (thymosin beta 10)
- SEC31A (SEC31 homolog A, COPII component)
- COPA (coat protein complex I subunit alpha)
- TPX2 (TPX2 microtubule nucleation factor)
- ATP2B1 (ATPase plasma membrane Ca2+ transporting 1)
- WWTR1 (WW domain containing transcription regulator 1)
- PDLIM5 (PDZ and LIM domain 5)
- GSK3B (glycogen synthase kinase 3 beta)
- SCLT1 (sodium channel and clathrin linker 1)
- LUC7L3 (LUC7 like 3 pre-mRNA splicing factor)
- MBD5 (methyl-CpG binding domain protein 5)
- PNISR (PNN interacting serine and arginine rich protein)
- GARS1 (glycyl-tRNA synthetase 1)
- SEPTIN7 (septin 7)
- MKI67 (marker of proliferation Ki-67)
- ECT2 (epithelial cell transforming 2)
- TMEM39A (transmembrane protein 39A)
- PTPN14 (protein tyrosine phosphatase non-receptor type 14)
- CENPE (centromere protein E)
- ANKRD17 (ankyrin repeat domain 17)
- PSME4 (proteasome activator subunit 4)
- COG6 (component of oligomeric golgi complex 6)
- KIF20B (kinesin family member 20B)
- CTNNB1 (catenin beta 1)
- TFG (trafficking from ER to golgi regulator)
- NRIP1 (nuclear receptor interacting protein 1)
- HNRNPA2B1 (heterogeneous nuclear ribonucleoprotein A2/B1)
- LRRFIP2 (LRR binding FLII interacting protein 2)
- SNAP25 (synaptosome associated protein 25)
- ZBTB20 (zinc finger and BTB domain containing 20)
- UBA6 (ubiquitin like modifier activating enzyme 6)
- SBF2 (SET binding factor 2)
- NPTN (neuroplastin)
- RPS19 (ribosomal protein S19)
- GPSM2 (G protein signaling modulator 2)
- LCORL (ligand dependent nuclear receptor corepressor like)
- COPB2 (coat protein complex I subunit beta 2)
- MBNL1 (muscleblind like splicing regulator 1)
- CKAP2 (cytoskeleton associated protein 2)
- HP1BP3 (heterochromatin protein 1 binding protein 3)
- ZNF644 (zinc finger protein 644)
- WAC (WW domain containing adaptor with coiled-coil)
- TBC1D23 (TBC1 domain family member 23)
- MINDY2 (MINDY lysine 48 deubiquitinase 2)
- MON2 (MON2 regulator of endosome-to-Golgi trafficking)
- KIF4A (kinesin family member 4A)
- CKAP5 (cytoskeleton associated protein 5)
- VMP1 (vacuole membrane protein 1)
- ANKRD11 (ankyrin repeat domain 11)
- TSC22D2 (TSC22 domain family member 2)
- RBPJ (recombination signal binding protein for immunoglobulin kappa J region)
- RAD21 (RAD21 cohesin complex component)
- PRC1 (protein regulator of cytokinesis 1)
- VCL (vinculin)
- ZFC3H1 (zinc finger C3H1-type containing)
- RLIM (ring finger protein, LIM domain interacting)
- SPRED1 (sprouty related EVH1 domain containing 1)
- CLINT1 (clathrin interactor 1)
- RNMT (RNA guanine-7 methyltransferase)
- ZFAND6 (zinc finger AN1-type containing 6)
- CTNND1 (catenin delta 1)
- FKBP1A (FKBP prolyl isomerase 1A)
- ARL6IP1 (ARL6 interacting reticulophagy regulator 1)
- PCBP2 (poly(rC) binding protein 2)
- RTN4 (reticulon 4)
- NUCKS1 (nuclear casein kinase and cyclin dependent kinase substrate 1)
- DPM1 (dolichyl-phosphate mannosyltransferase subunit 1, catalytic)
- STRN3 (striatin 3)
- PUM2 (pumilio RNA binding family member 2)
- KPNA4 (karyopherin subunit alpha 4)
- PTMA (prothymosin alpha)
- ACTN4 (actinin alpha 4)
- MSN (moesin)
- ARHGAP5 (Rho GTPase activating protein 5)
- SCFD2 (sec1 family domain containing 2)
- ETNK1 (ethanolamine kinase 1)
- PHC2 (polyhomeotic homolog 2)
- LDHA (lactate dehydrogenase A)
- TMF1 (TATA element modulatory factor 1)
- NCOA3 (nuclear receptor coactivator 3)
- YBX1 (Y-box binding protein 1)
